LJP006 LNCAP 3H-A443654-0.37
Homo sapiens, Enrichr library LINCS L1000 Chem Pert

Set type: genes differentially expressed after treatment with a drug or compound
Resource: https://clue.io/

Up-regulated or higher (46):
- CX3CR1 (C-X3-C motif chemokine receptor 1)
- TFPI (tissue factor pathway inhibitor)
- SESN1 (sestrin 1)
- HOOK2 (hook microtubule tethering protein 2)
- ADRB2 (adrenoceptor beta 2)
- SYNM (synemin)
- ANK3 (ankyrin 3)
- TMOD1 (tropomodulin 1)
- CCL5 (C-C motif chemokine ligand 5)
- SLC39A8 (solute carrier family 39 member 8)
- STS (steroid sulfatase)
- AKR1C3 (aldo-keto reductase family 1 member C3)
- CDKN1B (cyclin dependent kinase inhibitor 1B)
- GPRC5B (G protein-coupled receptor class C group 5 member B)
- ABCA8 (ATP binding cassette subfamily A member 8)
- MAOA (monoamine oxidase A)
- ACSL1 (acyl-CoA synthetase long chain family member 1)
- ITPR2 (inositol 1,4,5-trisphosphate receptor type 2)
- TUSC3 (tumor suppressor candidate 3)
- PLAT (plasminogen activator, tissue type)
- SERPINA3 (serpin family A member 3)
- STEAP1 (STEAP family member 1)
- TNFSF10 (TNF superfamily member 10)
- IGL (immunoglobulin lambda locus)
- FOXO4 (forkhead box O4)
- AGR2 (anterior gradient 2, protein disulphide isomerase family member)
- PLIN2 (perilipin 2)
- SFRP1 (secreted frizzled related protein 1)
- SUV39H1 (SUV39H1 histone lysine methyltransferase)
- MX2 (MX dynamin like GTPase 2)
- DPYSL3 (dihydropyrimidinase like 3)
- CTSS (cathepsin S)
- FHL1 (four and a half LIM domains 1)
- ADAM10 (ADAM metallopeptidase domain 10)
- MTMR11 (myotubularin related protein 11)
- SULT1C2 (sulfotransferase family 1C member 2)
- C3 (complement C3)
- MAFB (MAF bZIP transcription factor B)
- FBN1 (fibrillin 1)
- CDKN1C (cyclin dependent kinase inhibitor 1C)
- KHDC4 (KH domain containing 4, pre-mRNA splicing factor)
- PLBD1 (phospholipase B domain containing 1)
- TPSAB1 (tryptase alpha/beta 1)
- GALNT6 (polypeptide N-acetylgalactosaminyltransferase 6)
- LYN (LYN proto-oncogene, Src family tyrosine kinase)
- SPINK1 (serine peptidase inhibitor Kazal type 1)

Down-regulated or lower (34):
ADM, ARHGEF2, AURKA, CAMK2N1, CCNF, CD200, CEMIP, CHAC1, DDIT4, DNAJB1, DUSP5, EIF5A, HBEGF, KCTD5, MAT2A, MID1IP1, MMP12, MYO1B, NR2F6, PCP4, PMAIP1, RND3, RRS1, SERTAD2, SLC16A3,
SLC2A3, SMAD1, SNX11, TBP, TFAP2C, TPBG, VEGFA, VGLL4, ZNF232
